CPC017 PHH 24H-way 213613-10.0
Homo sapiens, Enrichr library LINCS L1000 Chem Pert

Set type: genes differentially expressed after treatment with a drug or compound
Resource: https://clue.io/

Up-regulated or higher (68):
C6orf62, CALCRL, ADCY2, EML4, ADM, ANO1, CALM1, HES1, CUL3, MARCKS, RASSF2, LMX1B, ALDH3B1, ALDOC, KNOP1, CD47, CD4, BCLAF1, SMAD3, PARP2, TOR1AIP1, PSEN2, DNPH1, HCG4B, RETREG2,
LHX1, ITFG1, LIMK2, CD3G, RMC1, DHRS12, GREM2, AKR1A1, ATP2B4, AKIRIN2-AS1, SPAG7, ASGR2, ZNF862, QTGAL, RASA1, CEP135, WDR26, ANPEP, ARSD, ARL6IP1, KIF20A, THAP11, ZNF91, DDX52, MAU2,
LCOR, GPC4, KHDC4, KAT7, GAR1, MFSD12, CDH2, ATP2C1, PCM1, APOOL, BUB1, NFIB, CRYGA, ARMC9, CLN8, CREM, TBC1D9B, CACNB1

Down-regulated or lower (104):
AARS1, ABL1, ADCYAP1, AGER, ALOX5AP, AMHR2, ANXA9, APBA1, APEH, APOBEC3A, ATP2B2, ATP5PF, AUP1, BDH2, BSPRY, CAPN9, CAPRIN1, CASQ2, CCL17, CDC42EP4, CEP68, CFH, CFLAR, CLN5, CLTB,
CLU, COL4A3, CR2, CRCP, CST6, CSTA, CYP1A2, CYP2E1, CYP4F11, DLEC1, DPF2, DPM2, DTNA, ENSA, ERC2, ERG, FERMT2, FGA, FKBP1A, FLJ42627, FOXM1, GINS3, GTF3C2, HAVCR1, HTR3A,
ITGA2B, ITGB4, KCNMA1, KNL1, KRT31, KRT6A, LHCGR, LHFPL6, MAPK13, MIA2, MICALL1, MOG, MYO1F, NAXD, NPAS2, NUBP2, P2RY13, PCMT1, PLP1, PLS3, PLSCR2, PLXDC1, PLXNA1, PODXL, POLB,
POLD4, POLR3F, PPP2R5D, RB1, RNASEH2A, RPL18, SHTN1, SIKE1, SLC22A1, SLC29A1, SLC30A10, SLC3A2, SNAPC3, SNHG32, SSTR3, ST8SIA2, SYNRG, TAF6, TCF12, TENT5C, TES, ZNF329, ZNF768, ZSCAN5A, ZSWIM1,
ZWILCH, ZWINT, ZXDB, ZXDC
